CPC020 A375 6H-isotretinoin-10.0
Homo sapiens, Enrichr library LINCS L1000 Chem Pert

Set type: genes differentially expressed after treatment with a drug or compound
Resource: https://clue.io/

Up-regulated or higher (26):
ABHD6, ZNF839, CYP1A2, PRAF2, ITGA2B, ARID4B, SYNGR3, TMCO1, TANC2, APBA1, TBC1D1, ZRSR2, IGF1R, TDRD3, FRZB, AASS, UBR7, DUSP6, PTK2B, ALDH3B1, GRIK1, WASHC3, PARM1, ENTREP3, ZZEF1,
GATA2

Down-regulated or lower (10):
CCL5, AP1M2, AURKA, CACNA1I, EHMT1, CCDC25, NMT1, ATXN1, AQP8, ALPL
